Set: Niacinamide-750 mg/kg in Water-Rat-Liver-5d
Species: Rattus norvegicus
Database: Enrichr library DrugMatrix
Set type: genes differentially expressed in rat or human cells and tissues after a compound
Resource: https://ntp.niehs.nih.gov/drugmatrix/

Up-regulated or higher (292):
Mif, Vdac3, Ap2m1, Echdc1, Fcgrt, Chchd3, Rps3a, Id2, Fah, Klf6, Rpl10, Tsc22d3, Atf3, Cyp2c6, Serpina3c, Ran, UGT1A6, Cyp2c11, Nlgn2, Mdh2, SULT1C1, Atp5pb, Stradb, Nqo1, Atp5mc2,
Azgp1, Eef2, Zc3h15-ps3, Hmgcr, Insig2, P4hb, C4bpa, Glyatl2, Tcp1, Cyp2j3, Shfl, Msmo1, Npm1, Rbis, Tmem150a, Zfp638, Psmc2, Gck, Mst1, Hp, Gnpnat1, Tm9sf2, Ets2, Cyp1a2, Btf3,
Reep6, F5, RGD1565889, Helz2, Masp2, Rfk, Pgrmc2, Apoa2, Tgoln2, Herpud1, Hsd17b6, Ahcy, Cth, Acsl1, Eci3, Auh, Tmed2, Pecr, Nfe2l2, Sult1a1, Pcca, Psme1, Prdx1, Ndufs2, Kctd6,
Acsm2, Osgin1, Litaf, Phb2, Crot, Acadm, Olig1, Ebp, Fgb, Cxcl9, C1h19orf12, Cmbl, Tat, Hhex, Slc25a3, Vmp1, Oaf, Lrpprc, Ptpn21, RGD1564906, Rps17, Psma5, Serpina10, Tfrc, Maob,
Pbld1, Gstm1, Gsta3, Rack1, Hectd1, Abcc2, Nme2, Ephx1, Acta2, Fermt2, Bcap31, Inhbe, Cfl1, Jun, Sf3b3, Mgat4b, Net1, Mtarc2, Nudt4, Atg12, Hrg, C10h5orf15, Dstn, Il1rap, Glul, Mpst,
Icam1, Usp18, Dcxr, Irf2bpl, Gclm, Pkdcc, Rhoa, Atp6ap2, Chka, Etfb, Marchf6, Stac3, Snrpel1, Furin, Cycs, Hadhb, Atp5mf, Tmem248, Pex5, Ctsc, Prodh1, Gpbp1, Nr1h4, Akr1c14, Cpeb4,
Gjb1, Ubl3, Map2k5, Psmc4, Pnrc1, Nherf1, Snx3, Dynlt3, Adh1c, Itih4, Gc, Cyp2c22, Irf7, Tmem14c, Glod5, Zfp36, Enc1, Ndufa3, Selenop, Tm4sf4, Decr1, Rpl29, Actr10, Dpyd, Rab5if,
Rps8, Ehhadh, CES5, Rnf130, Serping1, Acox1, Tob2, C1qa, Lypla2, Fahd2a, Rbm8a, Pgam1, C4bpb, Fh, Pabir1, RGD1565157, Ak3, Crat, Cyp7a1, Timm10, Cyp3a23-3a1, Ndel1, Osbpl9, Rpsa, Cops2,
Nsdhl, Clta, Pgk1, Rcbtb2, Prelid1, Rab17, Orm1, Fmo5, Gls2, Trib1, Popdc2, Adtrp, Nr0b2, Ugdh, Ankrd13c, Mfsd2a, Smpd1, Retsat, Tmem256, Mgst1, Anp32a, Ces1c, Sqor, Serpina3n, Slc38a2,
Dhtkd1, Tgm2, Os9, Chpt1, Cyb5a, Ppp4r3a, Selenow, Slc2a2, Cnn3, Rbbp7, Cyp2e1, HIST1H4B, Hebp1, Sult2a1, Emc10, Tacr1, Abcb11, Sc5d, Pck1, Tfam, Upb1, Pon2, Krcc1, Agt, Sdhd,
Arap1, Zfp36l1, Serpina3m, Fabp1, Arl6ip5, Pcbp1, Slc10a1, Tmed9, Akr1d1, Akr7a3, Depp1, Cept1, Fth1, Tsku, Cox5a, Ugt2b15, Cyp3a18, Alad, Man1a1, Fads1, Sod1, LOC120101643, Rida, Myh9, Ugp2,
Ndfip1, Tbce, Ftcd, Hspb8, G6pc1, Sephs2, Ang, Slc27a2, Pgrmc1, Rcl1, Btg2, Aox1, Uqcrh, Atp1b1, Gstt3, Sar1b

Down-regulated or lower (308):
Abcc6, Acaa1b, Acaa2, Acadl, Acadvl, Acly, Acox2, Acsl4, Adi1, Adss2, Aifm1, Akr1a1, Alb, Aldh3a2, Amfr, Apcs, Apoa1, Apoa5, Apoc1, Arl1, Asic3, Atp5f1a, Atp5f1c, Atp5f1d, Atp5mc1,
Atp5mc3, Banf1, Bcas2, Bckdhb, Bkgd, Bnip3l, Bsg, Bud31, Bzw1, C13h1orf115, C18h18orf32, C1qb, C1qbp, C3, C9, Ca3, Canx, Cavin3, Ccdc47, Ccl6, Ccz1, Cd1d1, Cd302, Cd74, Cdc42,
Cdk1, Cdo1, Cdv3l1, Cela1, Cfi, Churc1, Cib1, Cideb, Cisd1, Clk3, Commd8, Comt, Copb2, Cox19, Cox7a2l, Cp, Creg1, Creld2, Cstb, Cxcl12, Cyp2a2, Cyp51, Dctpp1, Ddc, Dmac1,
Dmgdh, Dnajc15, Dnajc9, Uox, Dnpep, Dohh, Dpys, Dram2, Dusp2, Eef1b2, Eif2b4, Eif2s1, Enpp2, Etf1, Ethe1, F10, Fabp7, Fads2, Fam162a, Fam98a, Fasn, Fbxo9, Fcna, Fetub, Fkbp11,
Fmo1, Fos, Fundc1, G0s2, Gadd45gip1, Gamt, Gars1, Gbe1, Gckr, Gdi2, Gemin6, Gk, Glmp, Gnb1, Gnmt, Grhpr, Grpel1, Gsta2, Haao, Hal, Hao2, Hmgn1, Hprt1, Hsd17b2, HSD3B,
Hspa5, Hspa8, Iah1, Id3, Igfbp3, Immt, Itih3, Jtb, Kcna2, Khk, Pnp, Klkb1, Kynu, Lage3, Lamp2, Lcat, Ldha, Ldhal1, Ldhd, Lhpp, Lias, Lman1, LOC685548, Lrpap1, Luc7l2,
Macrod1, Magt1, Manf, Mgmt, Minpp1, Mpc1, Mpnd, Mrfap1, Mrpl15, Mrpl16, Mrpl17, Mrpl18, Mrpl30, Mrpl32, Mrpl41, Mrpl9, Mrps12, Mrps16, Mrps24, Mrps33, Mrps35, Mtarc1, Mxd4, Naxd, Ndufa5,
Ndufb10, Nipsnap1, Nipsnap3a, Nnt, Nr1h3, Nrep, Pah, Papss2, Pccb, Pcolce, Pemt, Perp, Pfdn1, Pfdn5, Pfkfb1, Pgap6, Pigr, Pitpnb, Pklr, Pmpca, Pmvk, Pon1, Ppa1, Ppp1r3c, Prdx4,
Prkd3, Proc, Prph, Prpsap2, Psma4, Psma6, Psmb3, Psmb4, Psmb9, Psmd4, Pxmp2, Pxmp4, Pyroxd2, Rai14, Rarres2, Rbp1, Rdh7, RGD1309362, RGD1561181, Rnase4, Rnasek, Rnf19a, Rpl10a, Rpl12, Rpl23,
Rpl32, Rpl39, Rpl6, Rps10, Rps11, Rps15, Rps19, Rps20, Rps6, Rrp7a, RT1-Da, Scoc, Scp2, Sdf2l1, Sdf4, Sdhb, Sds, Selenof, Serbp1, Serp1, Serpind1, Sert1, Sft2d2, Shmt2, Slc22a1,
Slc22a18, Slc25a30, Slc37a4, Slc7a9, Smad5, Smim7, Snw1, Snx5, Sod2, Sparc, Spcs3, Srd5a1, Ssna1, Ssr2, St3gal6, Stard10, Stmn1, Sub1, Sult1e1, Tbca, Tln2, Tmbim6, Tmed7, Tmem126a, Tmem176a,
Tmem53, Tmpo, Tnfrsf9, Tprg1l, Tpt1, Trap1, Trappc1, Tsc22d1, Tspan31, Tst, Ttc1, Ttn, Tubb4b, Tubb5, Txn1, Txndc12, Ubl4a, Ubqln1, Uqcc2, Urah, Use1, Uxt, Vegfa, Vkorc1, Vps29,
Vtn, Washc3, Wdr18, Wfdc2, Yipf1, Yipf5, Ythdf1, Zfand6
